Organism: Homo sapiens
Source: Enrichr library SysMyo Muscle Gene Sets
Set type: genes differentially expressed in disease samples or models against controls
Resource: http://sys-myo.rhcloud.com/

Up-regulated or higher (51):
ABCA7, ACO2, ALYREF, ARPC1A, ATAD3C, ATP5MC2, BSG, C1QBP, CD74, DCXR, DEGS2, DLST, DNAAF2, DNAJC7, ECSIT, ENPP7, FOXO6, FUT5, FUZ, GINM1, GPM6B, HMGB1P4, HSPA9, LAMTOR4, LELP1,
LINC02585, MRPL11, MRPL28, NAMPTP1, PGAM2, PITHD1, PLEKHN1, PPIB, PSMB3, PUDP, RHOC, RP11-25I15.3, RP11-449L23.3, RPLP2, RPN1, RPRD1B, SNHG16, SSU72, TMPRSS11D, TNNC1, TNNI3, TUBA1C, TUBB, UBAC1, UQCRC1,
VSIG2

Gene list: MGS487 Human male left ventricle arrhythmogenic right ventricular cardiomyopathy v dilated cardiomyopathy GSE29819
Study: GSE29819
